# SLC29A1

Organism: Homo sapiens
Source: CM4AI KOLF21J CRISPRi Gene Perturbation Atlas, Harmonizome

Up-regulated genes (236):
AADAC, ACSM5, ACTR3C, ADM, AGTRAP, AMIGO1, AMN, AMPD1, ANKRD34A, ARHGAP10, ARHGAP24, ATOH1, AWAT1, B4GALNT1, BFSP2, BMP3, BRDT, C2CD4A, C5orf52, C8orf90, CAMP, CCDC169, CCDC27, CCL27, CCL5,
CCNO, CD177, CD79B, CDC20B, CDC34, CDC42EP3, CEBPE, CES4A, CFAP184, CFAP47, CHL1, CLCN4, CORO6, CPEB1, CPNE6, CRB1, CTNNAL1, CTSE, CTXND2, CYP2E1, DENND5A, DGKE, DHH, DIPK2A, DLX5,
DNASE1L2, DPPA3, DSG3, DYDC1, DZANK1, EFCC1, EMCN, ERMN, EXOG, F2RL2, FAM209A, FAM240C, FANCI, FBXL8, FCMR, FFAR4, FHL2, FHL5, FNDC8, FOLR1, FOXC1, FOXO6, FSBP, FXYD2, FXYD4,
GALNT15, GAS2L2, GCFC2, GIPR, GLRA3, GLT6D1, GPR149, GRIA2, H2AC1, H2AC11, H4C12, HBZ, HCRT, HDC, HMGB4, HTR3C, IFIT1B, IL15RA, IMPA1, INHBB, ITGA11, JAML, KRT15, KRTAP5-8, LAMP5,
LAMTOR2, LCN1, LHX5, LILRA6, LIX1, LNX1, LOC124902694, LOC124903233, LOC124906010, LPIN1, LRIT3, LRRD1, LSP1, LY86, MDFIC2, MIP, MORC1, MS4A13, MS4A15, MS4A4A, MT1A, NBPF12, NCAPG, NDUFB1, NEU4,
NKX6-1, NLGN4X, NMUR2, NPY2R, NWD1, OOSP3, OR11A1, OR13G1, OTOF, OTOP1, P4HTM, PADI6, PASD1, PAX8, PCDHA12, PCDHB1, PCDHGA2, PDCD1LG2, PDYN, PEX11B, PGM5, PIK3CG, PKD2L1, PLAC9, PLGRKT,
PLVAP, PNMA5, POU2AF2, PPP1R12B, PRH2, PRSS54, PSKH2, RAB41, RAB7A, RAB7B, RAP2A, RAPGEF2, RESP18, RNF126, RNF213, RPS20, RRAD, RXFP2, RYR1, S100P, SAMD4A, SAV1, SBSN, SCN2B, SELE,
SELL, SF3A1, SIGLEC6, SIGLEC7, SLC10A6, SLC22A11, SLC22A16, SLC23A3, SLC25A47, SLC6A1, SLC6A17, SLC6A19, SLC6A20, SMIM41, SOX14, SPEM1, SPPL3, SST, SYBU, SYT5, TAMALIN, TAS2R5, TBC1D3B, TBX10, TCF7L1,
TEAD4, TECRL, TEX35, TEX36, TFAP2A, TGM4, TGM6, THEMIS, THNSL1, THRSP, TLR8, TMC3, TMEM89, TNFAIP1, TNFRSF10C, TNS1, TPSB2, TRIM7, TRIM77, TRMT61B, TSGA10, TSKS, UBN2, UCP1, UTS2B,
VNN2, WBP4, WDFY4, WDR5, WDR59, WFIKKN2, ZAR1, ZC3H6, ZNF366, ZNF446, ZSCAN4
